Organism: Homo sapiens
Source: Enrichr library LINCS L1000 Chem Pert
Set type: genes differentially expressed after treatment with a drug or compound
Resource: https://clue.io/

Up-regulated or higher (46):
- HAVCR1 (hepatitis A virus cellular receptor 1)
- KIF18B (kinesin family member 18B)
- IFNA14 (interferon alpha 14)
- POU5F1P4 (POU class 5 homeobox 1 pseudogene 4)
- MSX1 (msh homeobox 1)
- PLPBP (pyridoxal phosphate binding protein)
- PPP2R5D (protein phosphatase 2 regulatory subunit B'delta)
- TCF12 (transcription factor 12)
- ICAM2 (intercellular adhesion molecule 2)
- KCNS1 (potassium voltage-gated channel modifier subfamily S member 1)
- ING1 (inhibitor of growth family member 1)
- ANGEL2 (angel homolog 2)
- ASB4 (ankyrin repeat and SOCS box containing 4)
- ATP6V0A1 (ATPase H+ transporting V0 subunit a1)
- MAPKBP1 (mitogen-activated protein kinase binding protein 1)
- INF2 (inverted formin 2)
- PROM1 (prominin 1)
- DOCK6 (dedicator of cytokinesis 6)
- RB1 (RB transcriptional corepressor 1)
- ZNF83 (zinc finger protein 83)
- ITGA2B (integrin subunit alpha 2b)
- NOS2 (nitric oxide synthase 2)
- TG (thyroglobulin)
- ZNF862 (zinc finger protein 862)
- TJP1 (tight junction protein 1)
- IGFALS (insulin like growth factor binding protein acid labile subunit)
- AQP9 (aquaporin 9)
- TMEM161A (transmembrane protein 161A)
- CBLL1 (Cbl proto-oncogene like 1)
- PRPF18 (pre-mRNA processing factor 18)
- ITGA2 (integrin subunit alpha 2)
- ZNF10 (zinc finger protein 10)
- NOTCH2 (notch receptor 2)
- AGER (advanced glycosylation end-product specific receptor)
- KCNK7 (potassium two pore domain channel subfamily K member 7)
- FBXO24 (F-box protein 24)
- CTNNA1 (catenin alpha 1)
- HUS1 (HUS1 checkpoint clamp component)
- KCNF1 (potassium voltage-gated channel modifier subfamily F member 1)
- IER3IP1 (immediate early response 3 interacting protein 1)
- COPZ1 (coat protein complex I subunit zeta 1)
- CDKN2D (cyclin dependent kinase inhibitor 2D)
- ACAA2 (acetyl-CoA acyltransferase 2)
- ZNF821 (zinc finger protein 821)
- OR10J1 (olfactory receptor family 10 subfamily J member 1)
- CBFA2T2 (CBFA2/RUNX1 partner transcriptional co-repressor 2)

Down-regulated or lower (75):
- ABCA5 (ATP binding cassette subfamily A member 5)
- ADAMTS7 (ADAM metallopeptidase with thrombospondin type 1 motif 7)
- ADH5 (alcohol dehydrogenase 5 (class III), chi polypeptide)
- ALX3 (ALX homeobox 3)
- AMACR (alpha-methylacyl-CoA racemase)
- ANGPTL2 (angiopoietin like 2)
- ARHGAP25 (Rho GTPase activating protein 25)
- ARHGAP35 (Rho GTPase activating protein 35)
- ASMTL-AS1 (ASMTL antisense RNA 1)
- AURKA (aurora kinase A)
- BHLHE40 (basic helix-loop-helix family member e40)
- C3 (complement C3)
- CA4 (carbonic anhydrase 4)
- CACNB1 (calcium voltage-gated channel auxiliary subunit beta 1)
- CALM1 (calmodulin 1)
- CALU (calumenin)
- CARMIL1 (capping protein regulator and myosin 1 linker 1)
- CASP3 (caspase 3)
- CBR3 (carbonyl reductase 3)
- CCDC33 (coiled-coil domain containing 33)
- CCDC40 (coiled-coil domain 40 molecular ruler complex subunit)
- CCHCR1 (coiled-coil alpha-helical rod protein 1)
- CCL5 (C-C motif chemokine ligand 5)
- CD59 (CD59 molecule (CD59 blood group))
- CEP83 (centrosomal protein 83)
- CLINT1 (clathrin interactor 1)
- COPS7A (COP9 signalosome subunit 7A)
- CTRL (chymotrypsin like)
- DCAF6 (DDB1 and CUL4 associated factor 6)
- DCLK2 (doublecortin like kinase 2)
- DCP1A (decapping mRNA 1A)
- DEPDC5 (DEP domain containing 5, GATOR1 subcomplex subunit)
- DHRS11 (dehydrogenase/reductase 11)
- DNAJC4 (DnaJ heat shock protein family (Hsp40) member C4)
- DTNB (dystrobrevin beta)
- EED (embryonic ectoderm development)
- EGFR (epidermal growth factor receptor)
- ESS2 (ess-2 spliceosome associated protein)
- FDFT1 (farnesyl-diphosphate farnesyltransferase 1)
- FGFR2 (fibroblast growth factor receptor 2)
- FKBP4 (FKBP prolyl isomerase 4)
- FOXC2 (forkhead box C2)
- GIP (gastric inhibitory polypeptide)
- GPD2 (glycerol-3-phosphate dehydrogenase 2)
- HDAC6 (histone deacetylase 6)
- HEBP1 (heme binding protein 1)
- HEG1 (heart development protein with EGF like domains 1)
- HROB (homologous recombination factor with OB-fold)
- IPO13 (importin 13)
- JMJD6 (jumonji domain containing 6, arginine demethylase and lysine hydroxylase)
- JPT2 (Jupiter microtubule associated homolog 2)
- KIF14 (kinesin family member 14)
- KIF5C (kinesin family member 5C)
- KLHL21 (kelch like family member 21)
- KXD1 (KxDL motif containing 1)
- LRRC15 (leucine rich repeat containing 15)
- MELK (maternal embryonic leucine zipper kinase)
- MNAT1 (MNAT1 component of CDK activating kinase)
- NALF2 (NALCN channel auxiliary factor 2)
- NNT (nicotinamide nucleotide transhydrogenase)
- OXA1L (OXA1L mitochondrial inner membrane insertase)
- PCM1 (pericentriolar material 1)
- PHKB (phosphorylase kinase regulatory subunit beta)
- REX1BD (required for excision 1-B domain containing)
- RFC2 (replication factor C subunit 2)
- SGCB (sarcoglycan beta)
- SH3BP5 (SH3 domain binding protein 5)
- SLC19A4P (solute carrier family 19 member 4, pseudogene)
- SLC25A14 (solute carrier family 25 member 14)
- SMNDC1 (survival motor neuron domain containing 1)
- STAT5B (signal transducer and activator of transcription 5B)
- TFDP1 (transcription factor Dp-1)
- TIMP2 (TIMP metallopeptidase inhibitor 2)
- TRMT5 (tRNA methyltransferase 5)
- ZNF586 (zinc finger protein 586)

Gene set: CPC014 HCC515 6H-ei-156-10.0
